Organism: Homo sapiens
Source: Harmonizome dataset NIBR DRUG-seq U2OS MoA Box Gene Expression Profiles
Set type: drug perturbation
Association: gene-drug perturbation associations by differential expression of gene following drug perturbation
Measurement: gene expression by RNA-seq

Increased expression (10):
- RPL28 (ribosomal protein L28)
- CRYAB (crystallin alpha B)
- RPL18A (ribosomal protein L18a)
- MYL2 (myosin light chain 2)
- RPS18 (ribosomal protein S18)
- C19orf33 (chromosome 19 open reading frame 33)
- POLR2I (RNA polymerase II subunit I)
- RPL35 (ribosomal protein L35)
- HDAC5 (histone deacetylase 5)
- RPS15 (ribosomal protein S15)

Decreased expression (1):
- HNRNPR (heterogeneous nuclear ribonucleoprotein R)

Gene list: CB-47-SB29_1uM
Dose=1uM, Opc-21268, Vasopressin (AVP) V1a Antagonists targeting AVPR1A (Novartis, 114904)
Link: https://pubchem.ncbi.nlm.nih.gov/compound/114904
